TYRO3 knockdown 96h MCF7
Homo sapiens, Enrichr library L1000 Kinase and GPCR Perturbations

Set type: genes differentially expressed after knockdown, knockout, mutation or overexpression of the named gene
Resource: https://clue.io/

Up-regulated or higher (300):
MCOLN1, RLBP1, PSG2, BEST1, RPL5, PSMC6, MAGOH2P, NEU3, MBTPS2, GATA2, OR7C2, RPL17, SCPEP1, KMT2D, PHC3, RALYL, POU3F3, FEZ2, LIMS2, TRIM52, CYLC2, PRR14L, DGCR11, BCO1, RNASEL,
RPGR, IFNA6, ABCF1, VPS45, CARS1, CCDC51, TGM5, VN1R1, ATP5PF, FCGR1A, LRPPRC, ENTPD7, GPATCH3, EPN3, DNAAF1, TTC22, AKAP10, BNIP3L, VAPB, RPL29, TSGA10, SKAP2, TNR, ZNF226, PIK3R4,
FAM204A, NBN, TOP3B, ARL4D, KPTN, CCZ1B, CC2D1A, ANXA2P3, HYMAI, NRXN3, CD180, PTPN22, MAPK8, CLUL1, ADAM29, STOML1, LCT, PLAGL1, SCAND2P, DEGS1, KRT12, TSPAN9, LSP1, CUTC, DTWD1,
TRMT9B, AMHR2, TEP1, PSME3IP1, FAM120C, GALNS, PCSK1, PLEKHG6, OR2J2, HYAL4, TRIP11, VPS53, KRT4, NLRP3, BHLHE41, CREM, RECQL5, SACK1E, PRKAA2, CDC14A, BAALC, PDAP1, AGO3, ANKRD40, ESRRA,
TFB1M, ERAP2, ELL, TMPRSS15, UBXN7, ANP32A-IT1, SLC22A4, AAK1, TACR2, COL19A1, MAGEA8, SLC25A11, RYR2, SKIC8, TESK2, PRPF31, PRMT5, ZNF750, S100A13, POLR3B, NPR3, MSC, FLCN, FAM114A2, FAIM,
PGAP1, IL24, APOBEC3C, ANAPC2, COPE, PDZK1IP1, GH2, MICALL1, HAX1, SRSF5, CYTH2, EIF3M, SOCS3, DOCK10, FOXN2, DCTN6, HTN1, RIT2, RAVER2, LAMTOR3, ISCA1, TLR2, KRTAP2-4, PPP5C, CHRNB4,
FAM106A, DIAPH2-AS1, HS6ST1, ZNF764, PIGR, CT55, HERC6, MGAT3, SSX3, IL7, SORBS1, OR2C1, FAM76A, KATNB1, CETN3, DESI1, ZNF518A, EPHA5, SERPINB13, UTP20, TAS2R14, APTX, GGA3, LOC100272228, PIK3R5,
COA7, TCTN1, TBKBP1, PDCD6, STRA6, ZFP36, FLJ11292, GATC, CMTR1, ZNF639, TNFSF15, HACL2, PDCL, BTK, ADRB2, PRPH2, CCL8, GNAQ, SSX5, GLP2R, ZMAT5, GBX1, KRT19P2, NR6A1, LOC729164,
SCRN3, TMEM161A, ADCY2, SLC25A28, TRMT2B, ZNF221, IRS4, CCDC71, HEPH, DGKG, FASN, TMEM14B, PCDHA9, DNAL4, ZMYM6, MVK, H2BC13, RARB, SREBF2, APC, FIS1, KANK1, XCR1, LINC00328, HEXA-AS1,
PDHX, DKFZP434C153, PPID, KERA, CEP41, RPS29, ATXN3, RUSC2, PTPRJ, CLN5, LGI2, MRPS22, DPM1, TNFAIP1, IFT27, EZR, GIPR, IL18RAP, IL18, LMOD1, TOMM22, FOXN1, RIOK3, OR1E1, PRSS22,
FSCN3, CNTLN, SPATA6L, KLHL21, ELL2, EDEM3, SUMO4, PPIP5K1, CHP2, CFLAR, KRT9, GPR22, ARAP3, PBXIP1, SOCS6, SKI, GOLGA6A, NIPBL, SPOP, TEFM, GRP, LOC441601, ZNHIT6, CHMP5, NDRG2,
LOC100288594, TAS2R3, VAMP4, GRIK5, CNN1, RGSL1, LIPF, OR3A1, MMP8, BEGAIN, ST3GAL4, ATXN8OS, KIF13A, ALK, GET3, RNF141, ARHGEF1, ADSS2, PI4KA, RPS4X, NOX3, SPAM1, KIAA0509, COMT, KCNG2

Down-regulated or lower (300):
AASS, ABCC8, ABI2, ACTN1, ADAM19, ADAM20, ADAM3A, ADAMTSL2, ADCY1, ADCY8, AGAP2, AGO2, AGPAT5, ALG5, ANGEL1, ANKRD53, ANKS1B, ANTXR1, AOAH, APAF1, APEH, ARHGAP10, ARHGEF40, ARL3, ARPC5,
ASF1B, ATG2B, ATMIN, ATP2B3, ATP8B2, AVP, AXIN1, BACE1, BAG4, BSCL2, BTBD1, BUB1, C11orf68, C22orf31, C2CD5, C8A, CA5A, CA6, CADM4, CAMK2B, CAPN7, CAPZB, CCDC85B, CCN1, CDCA8,
CDH20, CDKL5, CDX4, CEMP1, CHSY1, CKAP5, CLCN1, CLDN9, CLSTN1, CMPK1, CNGB1, CNMD, CPLANE2, CRACDL, CROCCP3, CRYBB2, CRYBB3, CSK, CTNNAL1, DCAF7, DDX24, DERL2, DHX34, DHX38, E2F1,
EEF1AKMT2, EI24, ELK3, ERCC6L, ERP44, F11, FAM13C, FAM215A, FANCA, FASTKD4, FEN1, FETUB, FNDC11, FRAT1, FYN, GAN, GBX2, GCA, GHSR, GLI3, GLRX5, GLS2, GP2, GP6, GPR143,
GPR171, GPR45, GRM2, GSTT4, GTF2E1, GTSE1, H1-1, H2AZ2, H4C1, HABP4, HDGFL3, HES2, HMCES, HMGA2, HNRNPUL2, HOMER2, HSF2BP, HSP90B1, HTR7, IARS2, ICAM1, ICMT, ICOS, IFNA8, IGF1R,
IGFALS, INSL3, INSL6, INSRR, IPO9, ITM2C, JPH3, KCNQ4, KDELR3, KDM4A, KDM5B, KIF22, KIF5C, KLK15, KRT3, KRT35, KRT8P12, LARP4, LEF1, LEMD3, LILRA5, LIMK1, LLPH, LOC100129250, LOC100130741,
LOC100499177, LPA, LPAL2, LRP8, LSM14A, LUZP1, MADD, MAMLD1, MAPK1IP1L, MBL1P, MCM4, MED16, MICU1, MLN, MRPL41, MRPL49, MRPS16, MSH6, MTHFD1, MUC3B, MUC6, MYH13, MYT1L, N4BP2L1, NAA38,
NFATC1, NFE2L1, NFKBIA, NIPA2, NKX2-8, NMRK2, NONO, NOP14, NPAS1, NPEPPS, NRIP2, NSG1, NUBP2, NXF1, OAS3, OR1F2P, OR3A2, OTOF, OXCT2, PARD6A, PCDHA10, PCDHB12, PCDHB17P, PCDHGB6, PCNX2,
PDE6C, PHKA2, PHLDB1, PKD2L1, PKN1, PLCG1, PLK1, PLK3, POLR3E, POLR3K, PPRC1, PPY2P, PRM1, PROP1, PROSER1, PRR7, PRRG3, PSPN, PTPN1, PTPN18, PTPN3, PTTG2, PUS7, RAD51D, RAD54L,
RALB, RANBP10, RBBP9, RCAN3, RDH8, RELA, RFC5, RIN3, RLF, RNF10, RPL11, RWDD2B, S1PR4, SAP30, SARDH, SCGN, SCN5A, SEMA3D, SETD5, SHBG, SLC25A3, SLC25A32, SLC4A10, SLC6A1, SLC9A3,
SNRPA1, SOAT1, SOX14, SPAG5, SPATA31C2, STMN3, SUMO3, SUPT16H, TADA3, TAT, TDG, TEDC2, TG, TIA1, TIMELESS, TIPARP, TLX2, TMEM143, TMEM8B, TMPO, TMX4, TNNT2, TOB2, TOR1A, TRAIP,
TRBV10-2, TRMT112, TSR3, TUBB7P, UNC119B, UNC13B, USO1, USP4, USP49, USPL1, VAX2, VHL, WDHD1, WDR4, ZBTB43, ZFAND3, ZFP36L1, ZMYM4, ZNF132, ZNF142, ZNF3, ZNF444, ZNF484, ZNF770, ZNRF4
